Organism: Mus musculus
Source: Enrichr library RNAseq Automatic GEO Signatures Mouse
Set type: genes differentially expressed between conditions of a GEO RNA-seq study

Up-regulated or higher (250):
Rere, Plekhh3, Ypel5, Kansl2, Mtm1, Clcn6, Vps37b, Stam, Nampt, Zfp30, Dclk2, Gramd1a, Cacnb1, Dennd1a, Helq, Npc1, BC022687, Slc3a2, Fgd6, Gramd1b, Cep43, Mtmr11, Trim3, Cebpg, Dnajb9,
Rab9, Vcam1, Chd2, Rbm43, Nr1d2, Arl8a, Cry1, Mthfd2, Adh7, Nfil3, Arhgef2, Tifa, Tbc1d31, Zfp365, Slc25a37, Fdft1, Cep162, Mtbp, Tbc1d15, Rassf5, Pdp1, Ddit3, Eya1, Cyth3, Cic,
Got1, Nbn, Slc4a2, Gm10288, Serpinb8, Wdr81, Arhgef5, Slc35f5, Tars1, Cebpb, Fdps, Rassf8, Dzip1l, Gabarapl1, Eif5, Mdfic, Dlg5, Stx3, Dvl2, Gtpbp10, Slc35e4, Megf10, Zfand2a, Pias4, Zfpm1,
Snx8, Mbd6, Zfyve26, Bcl2l1, Ciart, Adipor2, Ptpre, Plpbp, Plscr1, Mims2, Lcorl, Disp1, Etv5, Uvrag, Mafg, Dbf4, Pmvk, Mvd, Maff, Rragc, Ldlrap1, Pex5, Rb1, Bcat1, Cep57,
Nsdhl, Wdr59, Jdp2, Slc6a9, Pfkfb3, Rhbdf2, Hdac5, Hmox1, Tnfaip2, Apobec1, Washc2, Ing3, Wdr62, Rita1, Nceh1, Rdh11, Lrrfip1, Stk40, Fmnl3, Rpia, Fzd4, Ccl2, Irx1, Gga2, Aldh18a1,
Nat10, Etv1, Aldh1l2, Relb, Itprid2, Dgkd, Gadd45a, Optn, Fads2, Gpr146, Nfe2l2, Otub2, Flcn, Rsrp1, Chac1, Sesn2, Gem, Klhl21, Efna1, Tmem135, Gm14057, Pip4p1, Arl14ep, Snhg16, Chka,
Serac1, Slc26a11, Ern1, Tfap4, Dhrs3, Lactb2, Iars1, Vldlr, Sh3bp5, Zkscan17, Synj2, Ranbp9, Lrp8, Bbc3, Tmem120b, Tagap1, Tmem268, Cnksr3, Tbkbp1, Asns, Ubtd1, Lss, B4galt7, Nhlrc3, Scarb1,
Polr3g, Lyst, Arfgef2, Uhrf2, Mapk8ip3, Gdf15, Gpt2, Acat2, Mitf, Phospho1, Pcyt2, Pvr, Septin5, Impact, Atp6v1b2, Rsad1, Pck2, Cabp1, Elk1, Abhd5, Slc1a4, Vegfa, Irx2, Mast3, Slc1a5,
Slc7a5, Gm3571, Mid1ip1, Dlg4, Atxn2l, Hdac7, Dbp, Acss2, Herpud1, Atf4, Nhsl3, Trib3, Dusp4, Patl1, Trim47, Rusc2, Rbpj-ps3, Mthfr, Ptgs1, Lacc1, Ubc, Strn, Bpgm, Lonrf1, Nfe2l1,
Tm7sf2, Lyset, Frrs1, Phf10, Snx32, Ppp1r14c, Phlda3, Mospd1, Zfp180, Kcmf1, Hsdl1, Yars1, Fads1, Akna, Arhgap22, Dyrk3, Tnip2, Cpne1, Erg28, Gch1, Clk3, Dhx35, Nr1d1, Parp8, Rhebl1

Down-regulated or lower (250):
Slc16a13 Ap5b1 Inka2 Slc16a11 4930512M02Rik Fzd8 Fam43a Abcd1 Lpar6 Slc25a10 Wdr5b Irgq Rfx5 Catsperg1 Tent5c Slc43a2 Tyw2 Gsta3 Fkrp Plekhg2 Apcdd1 Mrpl17 Zfp618 Parp14 Bmp4
Ammecr1l Gm10080 Skp2 Srrm4 Zfyve16 Alg11 Fam53c Sbk1 Ttyh3 Ccdc9b Dclre1b Grin3b Ctdspl Pkdcc Hykk Uvssa Cstad Tgfb1i1 Hmgcs2 Mlxip Pnma8b Tasor Dipk1a Zfp672 Olfml3
Pramel12 Slc39a10 Marveld1 Slc10a3 Sycp2 Abhd13 Gm4841 Myrfl Zfp808 Senp8 Eid2b Gm28036 Tgtp1 H2-DMa Jmjd4 Zfp710 Abcb1b Zfp113 Prmt6 Fut2b Cep68 Nsf Sptlc1 Serpinb1a Hdhd3
Lsm8 Tubb2a Gm8810 Btg2 Iigp1 Uspl1 Ube4a Trib1 Dgcr8 Dynll1 S100a4 Fzd1 Mrgprf Gdf11 Bbs1 Gm16867 Tab3 4933406P04Rik Gm5141 Dusp1 Paqr5 Exoc8 Mapt Tirap Ncoa5
Gm8113 Hic1 Oas1c Gmppb Atp6v0a2 Rhbdd2 Trub2 Ift70b Tnfaip6 Jrk Dido1 Ism1 Ccne1 Lrrc14 G3bp2 Arrdc4 Rhob G3bp1 Marcksl1 Skida1 S1pr3 Islr Serpinb9 Gm14295 Apol10b
Gm12250 Atpsckmt Cdc42ep2 Shroom1 GM9747 Eif2ak2 Medag Vamp1 Adam1a Gbgt1 Btbd6 Tubb6 Suv39h1 Txndc11 Plekha8 Papolg Srsf7 Filip1l Atxn7l3b Cdc42ep3 Zfp638 Rhou Mthfsd Zmat2 Tlr6
Lpcat1 Gadd45g Ebf3 Zfp696 Bcl9 Gas1 Ccn1 Catsper2 Zkscan3 Serpinb9b Zfp764l1 Leng9 Hspa2 Gm29603 Tmem167 Slc9a8 GM10720 Tril Hs3st3b1 Mgat2 Nudt18 Zfta Rpl9-ps7 Slc2a10 Txnip
Pomgnt1 Ccdc137 Asb1 Krcc1 Fem1a Zfp668 Amotl2 Gm42878 RP23-154H18.2 Map1a Zfp354c Dnase1 Zswim9 Hexim1 Rbm12 Ajuba Cdk7 Hacd3 Fignl2 Upf1 Sack1h Bend3 F830016B08Rik Galnt4 Magee1
Adamts5 Gjb4 Jun Rdh10 Irgm2 Xkrx Tm4sf1 Zbtb4 Slc27a4 Arsj Zfp111 Lcmt2 Gm13034 Ell2 Mtor Ubtd2 Slc35b2 Fadd Zfp950 Arid4b Gm15878 C1galt1 Lzts3 Nabp1 Amigo1
Vwce Ccne2 Thpo Jund Mocs3 Rnf145 Zmat1 Zfp324 Ccl25 Tead3 Ythdf2 Gm3755 Tmem44 Lynx1 Dolk A930004D18Rik Miga2 Ngf Clca3a1 Amd1 Tbcc Nrep Mex3a Zfp1008 Pik3cb

Gene list: Genome-Wide Stress Response Fibroblasts GSE55784 2
Study: GSE55784
